# BRD-K57282030_JW-7-24-1_A549_24_h_1.11_um

Organism: Homo sapiens
Source: Harmonizome dataset LINCS L1000 CMAP Signatures of Differentially Expressed Genes for Small Molecules
Set type: small molecule perturbation
Association: gene-small molecule associations by differential expression of gene following small molecule perturbation
Measurement: gene expression by L1000 assay

Increased expression (47):
SERPINA3, LXN, ID4, PXMP2, SPARC, JADE2, LDOC1, ADIPOR2, ALDH6A1, TCF4, IGF1R, IRS2, LPAR2, TRAPPC6A, TIPARP, MANSC1, ALDOC, DUSP4, FCMR, MYO6, FDFT1, CAV2, ZIC1, SST, FLRT2,
SCD, VAT1, STAP2, TLR4, 1060P11.3, EMP1, TIMP3, MAFF, SFTPA2, XIST, POU2AF1, H3-3B, RBM34, DNTT, KCNMA1, UBE2J1, BEX1, SLC1A1, RPL31, RAB13, CCNG1, LOC100272216

Decreased expression (39):
- CDC20 (cell division cycle 20)
- GAL (galanin and GMAP prepropeptide)
- PLAC8 (placenta associated 8)
- HLA-DQB1 (major histocompatibility complex, class II, DQ beta 1)
- MARS1 (methionyl-tRNA synthetase 1)
- TNC (tenascin C)
- RGS2 (regulator of G protein signaling 2)
- SFRP4 (secreted frizzled related protein 4)
- BOP1 (BOP1 ribosomal biogenesis factor)
- S100P (S100 calcium binding protein P)
- KIF20A (kinesin family member 20A)
- PCK2 (phosphoenolpyruvate carboxykinase 2, mitochondrial)
- ACTA2 (actin alpha 2, smooth muscle)
- PSAT1 (phosphoserine aminotransferase 1)
- KYNU (kynureninase)
- TXNDC9 (thioredoxin domain containing 9)
- CDC42 (cell division cycle 42)
- LYPLA1 (lysophospholipase 1)
- DDC (dopa decarboxylase)
- COL10A1 (collagen type X alpha 1 chain)
- EIF5A (eukaryotic translation initiation factor 5A)
- ABHD6 (abhydrolase domain containing 6, acylglycerol lipase)
- HLA-DQA1 (major histocompatibility complex, class II, DQ alpha 1)
- DHRS2 (dehydrogenase/reductase 2)
- SPARCL1 (SPARC like 1)
- STIP1 (stress induced phosphoprotein 1)
- VCAM1 (vascular cell adhesion molecule 1)
- LAPTM4B (lysosomal protein transmembrane 4 beta)
- MYLK (myosin light chain kinase)
- COL1A1 (collagen type I alpha 1 chain)
- ANP32E (acidic nuclear phosphoprotein 32 family member E)
- PFN2 (profilin 2)
- CXCL14 (C-X-C motif chemokine ligand 14)
- AQP3 (aquaporin 3 (Gill blood group))
- PHGDH (phosphoglycerate dehydrogenase)
- YKT6 (YKT6 vesicular SNARE protein)
- A2M (alpha-2-macroglobulin)
- IGFBP5 (insulin like growth factor binding protein 5)
- PLAAT4 (phospholipase A and acyltransferase 4)
